Gene list: CPC013 MCF7 6H-BRD-K99616396-10.0
Species: Homo sapiens
Database: Enrichr library LINCS L1000 Chem Pert
Set type: genes differentially expressed after treatment with a drug or compound
Resource: https://clue.io/

Up-regulated or higher (21):
- GNG5 (G protein subunit gamma 5)
- PRY (PTPN13 like Y-linked)
- CYP4F11 (cytochrome P450 family 4 subfamily F member 11)
- DR1 (down-regulator of transcription 1)
- RAC2 (Rac family small GTPase 2)
- ADH5 (alcohol dehydrogenase 5 (class III), chi polypeptide)
- COQ8A (coenzyme Q8A)
- PPP4C (protein phosphatase 4 catalytic subunit)
- CPN2 (carboxypeptidase N subunit 2)
- APOL1 (apolipoprotein L1)
- KRTAP2-4 (keratin associated protein 2-4)
- IGF1R (insulin like growth factor 1 receptor)
- SH3BP5 (SH3 domain binding protein 5)
- KAT7 (lysine acetyltransferase 7)
- ARID1A (AT-rich interaction domain 1A)
- KHDRBS3 (KH RNA binding domain containing, signal transduction associated 3)
- ATP6V0E1 (ATPase H+ transporting V0 subunit e1)
- CCR9 (C-C motif chemokine receptor 9)
- C2CD5 (C2 calcium dependent domain containing 5)
- CLCNKB (chloride voltage-gated channel Kb)
- CLDN7 (claudin 7)

Down-regulated or lower (12):
- ALDH3B1 (aldehyde dehydrogenase 3 family member B1)
- HMBS (hydroxymethylbilane synthase)
- ITGB5 (integrin subunit beta 5)
- ATP2A3 (ATPase sarcoplasmic/endoplasmic reticulum Ca2+ transporting 3)
- NREP (neuronal regeneration related protein)
- SNHG20 (small nucleolar RNA host gene 20)
- CENPC (centromere protein C)
- TAOK2 (TAO kinase 2)
- TM4SF1 (transmembrane 4 L six family member 1)
- DMAC2L (distal membrane arm assembly component 2 like)
- BSPRY (B-box and SPRY domain containing)
- HFE (homeostatic iron regulator)
